CHRM3 knockdown 96h HT29
Homo sapiens, Enrichr library L1000 Kinase and GPCR Perturbations

Set type: genes differentially expressed after knockdown, knockout, mutation or overexpression of the named gene
Resource: https://clue.io/

Up-regulated or higher (300):
ZNF335, RRP8, EXOC7, ZKSCAN8, GABRR1, SDHB, DCAF7, LAMA1, ZNF419, RRS1, XCR1, IMPG1, ERICH1, SAA4, SETDB1, MAPKAPK5-AS1, ZNF749, MAGOH2P, TRIM62, TCF3, TAF4, LRIT1, TLR8, TULP2, ZC3H7B,
PRDM2, FAM215A, CCDC57, SNX1, CASS4, NCLN, MLLT10, LOC100287483, GABRQ, USP6NL, LINC00474, ZNF154, HTR7, PPIA, SLC24A1, AGO4, LFNG, FOXD2, LRP1, RAB7A, KCNH6, FGF12, SSTR1, TRAPPC3, RPL10,
DIS3, ZSCAN32, MYO10, SGSM2, CIAO3, ARNT, KIR3DX1, RFX1, NEUROG3, GARNL3, ST3GAL5, DSTYK, ZMYND8, LARP4B, ZNF221, NYX, TBX2, AP4E1, LILRA6, EP300, KCNAB3, TLR6, HEATR3, RAD51, ETV3,
TOMM70, INPP5D, SERPINA10, DDX42, RPA1, MKRN3, TUBGCP3, RPL4, RPL17, TRAV8-3, ADAM3A, LINC00837, GLE1, GMEB2, EEF1G, PHF2, SLC8A1, CCR8, BMP3, ATXN2L, ILF3, RNMT, ZNF440, GSC2, ING2,
ADGB, KANSL3, DELEC1, LINC00260, TNR, NGDN, PDE3A, RNF32, CST5, MAML1, N4BP2L2-IT2, OTOF, DDX19A, ZER1, SLC14A2, FKRP, WDR33, ZNF550, ZNF224, ZMYM5, SLC25A42, HCRTR1, MRM2, BAZ1B, EVL,
SCAND2P, OTUD7B, MPIG6B, ELK4, WHRN, AURKC, AKAP13, LATS1, ZNF407, FES, RPL36A, WDR74, NFATC2IP, LOC100507164, SAA3P, RPS20, ZNF384, RNGTT, FLJ11292, TSPAN2, HTR7P1, CHRNE, UBQLN3, MTRF1L, MAP3K1,
IGH, PRM2, POLR2A, H2AC16, RBMY2FP, PRPS1L1, TNFSF12, RBMXL2, IGSF9B, TRIM52, SLC27A3, TMSB10, LOC100127972, DND1, ZNF549, CRYBB2, PER2, WIPF1, DAPK2, ATP11A, EXOSC2, GHRHR, ROS1, CCDC70, FN3KRP,
OR7E19P, DHX34, ADRA1D, SLC66A2, ZBTB39, CFAP74, CYLC2, TMEM94, ADAMTS13, SPPL2B, RACK1, DCAF8, TSSK2, RAD52, ZNF586, H2BC3, USP10, SIGLEC1, H3C1, PSMD10, RNF40, CREBBP, VPS53, CDK13, HIVEP3,
USP34, KLHL20, LOC202181, FBXL18, LBX1, AFF3, QTRT2, UNC45A, PTPN12, MIP, WNT6, ERC1, ZNF142, GP6, SRSF10, RPS29, MTF2, ZZEF1, LCAT, PMS2P2, NAT10, ZNF460, ASB4, RPS13, MGC12488,
GDF11, AVPR1A, GHR, NPHP4, S1PR2, CEACAM4, NACA, GTF3C2, AAK1, RFPL2, OBSCN, SZT2, C14ORF56, RPS2, RABEP2, PCDHGA3, PLA2R1, RPS14, DUS1L, TAS2R14, CIITA, RRN3P1, VCPIP1, MEX3D, CATSPERG,
MCF2, GNRH2, KCNK7, ATP9B, ATP12A, TBCD, EML3, PBXIP1, DDX51, BFSP2, STK38, SHC1, TAS2R9, SPTLC2, IL5RA, BMP10, DCAF1, DNMT3L, GIT2, CCDC82, SLC12A6, ZNF516, MAP2K7, PDE6A, GRIP1,
RPAP1, ZFR2, ZPR1P1, ZNF266, FN3K, TNP2, HOXB8, FOXD3, H4C7, FAM106A, POLR2J4, RERE, CCDC9, ATP6V0A2, OLAH, KRT35, SPATA6L, LRRC3, NME8, MAGOH, RBM12B-AS1, DKFZP434C153, INTS9, TTLL3, SHANK1

Down-regulated or lower (300):
KRT32 MAGEA8 ACAT2 MFAP3L PPFIA2 TLL2 ACRV1 USP53 ELP4 FBXO22 OR5I1 ULBP1 GAGE1 PEX12 SPI1 SCIN PLPPR2 SLCO1A2 TMEM74B WWC2 ANKRD46 CSRNP3 PBRM1 RPS6KA6 RRH
CPS1-IT1 KCNC4 TTC12 SPANXC KLK15 ASMTL-AS1 KRTAP2-4 CAPZA1 ANKS1B TAS2R7 CHRNA4 FUT9 USP46 EPCIP HR GTF2A1 FGF22 ING3 RNLS SLC5A7 LRRC8E ERC2-IT1 KANSL1L KIFBP GTSE1
SEMA4G DMP1 LPAR4 PIK3C2G FEZ2 PLA2G3 KDM4D ONECUT1 OR2B6 RPL27 OR7C1 IL21 PBOV1 MLX LINC01711 IFNA16 EIF2B5 DLD PCSK7 OR1D2 ATP5PB XIAP C16orf95 TRIM3 MAG
RHO TBC1D29P GDAP2 FAM149A SLC4A1AP CCDC92 LOC441204 IFNW1 ADAM18 TMEM109 KRT33B KIF20B SSTR5 SUZ12 SPACA1 EAPP ZIC4 SPIN2A TAS2R4 SLC19A4P DFFB PTPRS THPO SH3GL3 CA5B
HTR6 CCNH PPIL2 CFL1 SPART SSTR4 NSUN7 FBXL8 DDX25 ALK IFNA14 BICDL1 RPS3A TMEM132A NKX3-1 MAP4 RTCA TNNI3K B3GNT4 SEC24B ACOT11 MAPK11 NFKB2 NPAS3 PREB
CNGB3 LOC100093698 TIMM9 FBXW10B CCT8 RECQL5 EFCC1 TIMM10 RITA1 MAPK8IP1 CDKL3 PLAA LHX5 ANK2 FBXL15 MAPK4 TMCO1 SOCS3 VCX2 COPB1 IFNA4 PSMC2 KRT83 SLC30A4 HIF1AN
MRM1 IFT46 B3GALNT1 PYCR3 FOXE3 DGCR5 RPL7A SIRT4 LGALS13 MAGEL2 STMN3 LINC00652 NR2E3 HSPA8 PPP2R5E KIR2DL1 IFNA7 PMM2 SLC25A4 GRIK1 FAM66D SLC66A1 PSMB10 ST3GAL4 ZNF205-AS1
GPC1 PDE11A LOC80054 SEMA7A CT55 PSMD2 RPS12 KIAA0509 GRM1 APC LRRC42 ZNF197 ECM2 CACNA1B OCM2 POU3F4 NIPAL3 CRYBB2P1 OSM DDX1 TEX10 RFPL1S MRE11 TPT1 LRRC37BP1
NTN3 DST AIPL1 APEH QPCTL RFC1 RNF5 THNSL1 RBM22 C5AR2 PARVB PRDM8 RWDD2A TPSG1 OR3A3 GPR137 TBX6 MYRF TAS2R16 NPDC1 CAB39L SIGLEC8 BAGE SCCPDH HCG4B
LOC100130741 OR1G1 LOC100294145 WDR83OS TRIM48 USP33 TECTA DNAJC6 PKLR KAZALD1 SMOX NRIP1 OTUB2 IRS4 FTL ZNF695 NMBR TMED7 AMOT RUNX2 PGPEP1 CLDN14 PDE10A ITGB1BP1 SLCO1C1
CACFD1 NEUROD4 MYL7 AQP4 SKP1 SAGE1 RPL21 NOCT PSMA1 RPE65 PSMA5 TEX14 FAABTP TMA7 CREB3 DCAKD GRIN2B ZSCAN26 RPS10 FRMPD4 BTK PSMC6 GOSR2 TMEM238L PCDHB1
PGM3 DENND2D NGF MOCS1 RPL9 INKA2 RAB27B ADAMTS8 DNAJC8 PREX2 ADRA2B PFKFB2 GUCA1B WNT2B CMKLR1 MSL3 ARHGEF26 EPHA5 CDC20 ADCYAP1 OPRD1 NEK1 ORC3 OTUB1 GABRB3
